# BRD-K72636697_QL-X-138_SKBR3_3_h_1.11_um

Organism: Homo sapiens
Source: Harmonizome dataset LINCS L1000 CMAP Signatures of Differentially Expressed Genes for Small Molecules
Set type: small molecule perturbation
Association: gene-small molecule associations by differential expression of gene following small molecule perturbation
Measurement: gene expression by L1000 assay

Increased expression (40):
MAF, EIF5A, BTG1, GATM, TLK2, S100P, ATP1B1, WEE1, MBNL2, NOTCH2NLA, PTN, TIMP1, GARRE1, HCAR3, FZD10, H2BC5, NIBAN1, NPIPB3, LGALS3, CPS1, N4BP2L2, TNFSF10, ALDH1A3, TLCD3A, ABLIM1,
1060P11.3, IFITM1, AQP3, GRB7, FXYD3, TSPAN8, FLRT2, TENT5A, CDKN1B, CHN1, MGLL, ELF1, FYN, OAT, EPAS1

Decreased expression (21):
AMIGO2, CDC25A, CHI3L1, FDFT1, FOS, FRZB, HMGA2, HSPA1A, IGHD, IGHM, IGKC, IGKV1-5, IGL, IGLV2-23, JCHAIN, JMJD6, PDHX, PRSS2, SCD, SLC1A1, SLC2A3
